Set: Dexamethasone_HS-578T
Species: Homo sapiens
Database: Harmonizome dataset Tahoe Therapeutics Tahoe 100M Perturbation Atlas
Description: Dexamethasone perturbation in HS-578T cell line (Tahoe Therapeutics)
Set type: drug perturbation
Association: gene-drug perturbation associations by differential expression of gene following drug perturbation
Measurement: gene expression by RNA-seq

Increased expression (100):
FN1, COL6A3, MT2A, ERRFI1, LOX, MT1X, LDHA, SLC7A2, TGFBI, LTBP1, HIPK2, HMGA2, COL1A1, AKAP12, IL6ST, TFPI, STXBP5, ITGA5, SERPINE1, EPS8, MAML2, ANXA2, MBNL1, PID1, PRELID2,
SORBS2, AHNAK, MED13L, ANGPTL4, POSTN, ATP1B3, JAK1, LPP, FTH1, STC1, MYO1B, JAK2, BIRC3, ZMYND8, ANKRD28, SLC38A2, TMSB4X, DPYD, PTPRG, TOP1, ABLIM3, KLF6, RERE, ATP1A4, PACSIN2,
DNER, IL1R1, VCL, PPM1L, SOD2, MGP, NRP1, AKAP13, ZFHX3, ENO1, CD109, IGFBP7, FOXO3, FKBP5, SH3RF3, HIP1, TBC1D8, ZFP36L1, ALCAM, CTSB, ZBTB38, WNT5A, F3, FOXC2, TSC22D3,
DCLK1, VCAN, TGFBR3, HIF1A, PDLIM5, COL3A1, MICAL2, RBMS1, CNTN5, PTEN, DCN, PDIA5, CCN4, NAV2, FGD4, P4HA2, UGP2, GLIS3, CD59, KLF9, ZBTB20, PPP3CA, CAP1, PRKDC, EIF4G3

Decreased expression (100):
- IGFBP3 (insulin like growth factor binding protein 3)
- NDRG1 (N-myc downstream regulated 1)
- CADM1 (cell adhesion molecule 1)
- TRIO (trio Rho guanine nucleotide exchange factor)
- CXCL8 (C-X-C motif chemokine ligand 8)
- VEGFA (vascular endothelial growth factor A)
- PDE10A (phosphodiesterase 10A)
- CD44 (CD44 molecule (IN blood group))
- TIMP3 (TIMP metallopeptidase inhibitor 3)
- SPOCK1 (SPARC (osteonectin), cwcv and kazal like domains proteoglycan 1)
- HSPA5 (heat shock protein family A (Hsp70) member 5)
- ATP13A3 (ATPase 13A3)
- KCNMA1 (potassium calcium-activated channel subfamily M alpha 1)
- EXT1 (exostosin glycosyltransferase 1)
- IER3 (immediate early response 3)
- HSP90B1 (heat shock protein 90 beta family member 1)
- LOXL2 (lysyl oxidase like 2)
- CDH13 (cadherin 13)
- PLOD2 (procollagen-lysine,2-oxoglutarate 5-dioxygenase 2)
- P4HB (prolyl 4-hydroxylase subunit beta)
- ERO1A (endoplasmic reticulum oxidoreductase 1 alpha)
- HILPDA (hypoxia inducible lipid droplet associated)
- JARID2 (jumonji and AT-rich interaction domain containing 2)
- FTL (ferritin light chain)
- SLC5A3 (solute carrier family 5 member 3)
- MRPS6 (mitochondrial ribosomal protein S6)
- NKAIN3 (sodium/potassium transporting ATPase interacting 3)
- PTMA (prothymosin alpha)
- EGFR (epidermal growth factor receptor)
- MARCKS (myristoylated alanine rich protein kinase C substrate)
- BHLHE40 (basic helix-loop-helix family member e40)
- SPARC (secreted protein acidic and cysteine rich)
- HYCC1 (hyccin PI4KA lipid kinase complex subunit 1)
- RUNX1 (RUNX family transcription factor 1)
- QKI (QKI, KH domain containing RNA binding)
- SMAD3 (SMAD family member 3)
- IL6 (interleukin 6)
- MYO10 (myosin X)
- VIM (vimentin)
- HSP90AA1 (heat shock protein 90 alpha family class A member 1)
- FOSL1 (FOS like 1, AP-1 transcription factor subunit)
- UBR5 (ubiquitin protein ligase E3 component n-recognin 5)
- SHB (SH2 domain containing adaptor protein B)
- NR3C1 (nuclear receptor subfamily 3 group C member 1)
- MRTFA (myocardin related transcription factor A)
- TNFRSF10B (TNF receptor superfamily member 10b)
- RICTOR (RPTOR independent companion of MTOR complex 2)
- HOOK2 (hook microtubule tethering protein 2)
- UBA6 (ubiquitin like modifier activating enzyme 6)
- DLG1 (discs large MAGUK scaffold protein 1)
- FGFR1 (fibroblast growth factor receptor 1)
- FAT1 (FAT atypical cadherin 1)
- GOLGA4 (golgin A4)
- RBPJ (recombination signal binding protein for immunoglobulin kappa J region)
- CMIP (c-Maf inducing protein)
- PAG1 (phosphoprotein membrane anchor with glycosphingolipid microdomains 1)
- GAPDH (glyceraldehyde-3-phosphate dehydrogenase)
- HLA-A (major histocompatibility complex, class I, A)
- FNDC3B (fibronectin type III domain containing 3B)
- CCDC80 (coiled-coil domain containing 80)
- HSPA9 (heat shock protein family A (Hsp70) member 9)
- TMEM165 (transmembrane protein 165)
- SLC2A1 (solute carrier family 2 member 1)
- NALF1 (NALCN channel auxiliary factor 1)
- AGAP1 (ArfGAP with GTPase domain, ankyrin repeat and PH domain 1)
- USP3 (ubiquitin specific peptidase 3)
- SLC4A7 (solute carrier family 4 member 7)
- IRF1 (interferon regulatory factor 1)
- SESN2 (sestrin 2)
- JUN (Jun proto-oncogene, AP-1 transcription factor subunit)
- HLA-B (major histocompatibility complex, class I, B)
- SLC7A5 (solute carrier family 7 member 5)
- ECE1 (endothelin converting enzyme 1)
- DDIT4 (DNA damage inducible transcript 4)
- TNIP1 (TNFAIP3 interacting protein 1)
- SLC16A1 (solute carrier family 16 member 1)
- RLF (RLF zinc finger)
- SEC24A (SEC24 homolog A, COPII component)
- WSB1 (WD repeat and SOCS box containing 1)
- FBXO32 (F-box protein 32)
- STC2 (stanniocalcin 2)
- MGAT5 (alpha-1,6-mannosylglycoprotein 6-beta-N-acetylglucosaminyltransferase)
- SLC6A6 (solute carrier family 6 member 6)
- PDE8A (phosphodiesterase 8A)
- HIVEP2 (HIVEP zinc finger 2)
- PKM (pyruvate kinase M1/2)
- CDON (cell adhesion associated, oncogene regulated)
- PPP1R15A (protein phosphatase 1 regulatory subunit 15A)
- SERPINE2 (serpin family E member 2)
- SEMA5A (semaphorin 5A)
- TAPBP (TAP binding protein)
- CYB5R3 (cytochrome b5 reductase 3)
- TSC22D2 (TSC22 domain family member 2)
- KIAA1217 (KIAA1217)
- KHDRBS3 (KH RNA binding domain containing, signal transduction associated 3)
- ICAM1 (intercellular adhesion molecule 1)
- ID2 (inhibitor of DNA binding 2)
- KMT2E (lysine methyltransferase 2E (inactive))
- SYNJ2 (synaptojanin 2)
- HYOU1 (hypoxia up-regulated 1)
